MGS56 Murine extraocular v jaw PMID 11572940
Mus musculus, Enrichr library SysMyo Muscle Gene Sets

Study: PMID:11572940
Set type: genes differentially expressed in disease samples or models against controls
Resource: http://sys-myo.rhcloud.com/

Up-regulated or higher (31):
AC239834.2, Atp5if1, Casq2, Cd47, Cd59a, Cfh, Chrna1, Dhrs7, Dstn, Gapdh, Gas1, Gja1, Gm12033, Gng11, Islr, Kcnma1, Macf1, Mfap5, Mgp, Myh11, Myl6b, Nrp1, Peg3, Phyh, Pitx2,
Postn, Pmp22, Scd2, Sptssa, Tnnt1, Tuba1b
